Gene set: GAS2L3
Species: Homo sapiens
Database: Harmonizome dataset CM4AI KOLF21J CRISPRi Gene Perturbation Atlas
Description: growth arrest-specific 2 like 3.  (NCBI Entrez Gene Database, 283431)
Set type: gene perturbation
Association: gene-gene perturbation associations by differential expression of gene A following perturbation of gene B
Measurement: gene expression by RNA-seq

Increased expression (219):
HLA-DMB, TDRD12, GDNF, TLR2, RTBDN, BCAS1, BEAN1, SHROOM1, SAMD5, KCND1, TMEM171, SSC5D, SHC4, CISH, NXPH3, ZNF436, TMPRSS11D, TTC29, MS4A15, PRKACA, ERFE, CNR2, GJA4, PIGZ, ROBO4,
NTRK2, ARHGDIG, MS4A4E, AKAP14, FGF21, SIX3, CSRP3, ZACN, SLFN11, LAPTM5, IGFL2, TM4SF1, TRIM74, ASMT, LY6G6F, PTGER4, C1orf146, TPPP, ADAT3, PTGS2, PBOV1, TNFSF18, TKTL1, PDE7B, SLC16A8,
PLCH2, OLIG1, SIGLEC5, TUBB1, TAS2R1, GALR3, HBA2, CIMAP1B, TAFA3, DNAI7, H1-6, PHF24, ERVW-1, GBP4, BNC1, BDKRB1, CFAP141, GARIN2, H3C13, H2BC12L, H3C3, TMEM272, GSG1L2, GLYATL1B, CPHXL,
CHCT1, DOK7, SPATA22, HTR3E, C3orf80, CHRD, TNFSF13B, PCDHA7, CSNK2A2IP, ATP13A4, PTTG2, LBHD1, OR51B5, ZNF257, CNTN6, CSF1, LGSN, LRRC73, OPN5, GJD2, RASAL3, KCNT1, ZNF98, STAP1, ARR3,
MYF6, EPYC, CD248, GABRD, EMP1, ENTPD2, SCGB1A1, HCLS1, FOXE3, P2RY13, PPP1R14D, ECM1, THBD, FBXO40, KCNK3, MR1, AQP7, C6orf163, PKHD1L1, CERKL, CST9, ZNF541, SCML1, RGS11, TCEA3,
KLF1, GOLGA6A, GOLGA6C, C16orf78, CLEC4D, ASTL, CHRNA9, ANXA1, IGIP, POU4F1, KCNA7, DDI1, ADCY4, KCNK15, TCN1, LAMB4, GALNT9, IRX3, EBI3, LRRN4, GOLGA8R, PRSS37, TMEM156, HLA-DQA1, PLGLB2,
SERPINI2, EPO, VSTM1, ANKRD53, DLX1, NPAS4, LRRC74B, SNTN, LRRTM2, SYTL5, CSDC2, C1orf105, GALNTL5, S1PR5, THAP3, PIGQ, ABCF2, ZFYVE19, EP400, ANXA5, GTF2IRD2, VSTM5, SOX15, SMKR1, DISP2,
ABLIM3, ACAN, IFIT1, NPIPA6, MMP17, PARP11, NDUFA3, PIP4K2A, NUDT16, TMEM9, EVC, TIMM17A, JMJD8, DCLRE1A, ATAD3A, DIAPH3, SLC26A7, RELCH, MMP2, SPDYE6, SCN7A, SMOC2, CACNA1D, IGSF5, HTATIP2,
SLC19A3, OSBPL5, BID, CLIP3, TADA3, PNP, LRRC2, TERF2IP, GUCA1B, REXO4, PPP2R5B, NOTCH2NLA, CMTM1, MAEA, CHMP4B, ZNF670, VDR, MRE11, TENM1

Decreased expression (97):
FBXO32, NAA80, GABRE, ZNF599, PTX3, IL23A, METTL24, MAFB, KCTD11, MUSTN1, ZNF804B, ALX4, HSD3B7, KCTD5, B3GNT4, DCST1, PRSS21, CFAP54, EVPL, TRIM73, CYP27B1, DPPA3, SV2B, SLC5A7, POLR2J2,
IFT70A, CKMT1A, NPNT, TSPAN16, CITED1, ACSS1, TMEM179, GPRASP3, PCDHA1, TMEM139, GPR85, MINDY4B, WFDC8, JSRP1, GBA1, PDE1A, CCDC160, SERPING1, CEP89, R3HCC1, CASK, PIP4K2B, NR2E3, MACROH2A2, ARID3B,
LZTFL1, FAM156A, TTC4, KCTD19, H2BC26, ANAPC10, STRBP, RELL1, SIGIRR, ASS1, TRIP10, PPP1R42, KIRREL2, TMEM59L, AP1G1, IFNGR1, MRPL32, CCDC110, PCDH19, LMO2, SPDYE1, GABRQ, SCN3B, TCTN2, CBFA2T3,
ZNF660-ZNF197, LIG1, COL14A1, ITGA7, ARL1, CCDC74B, WDR45, NSMCE1, STX18, AMDHD2, NELFA, STRADB, TMEM116, PLA2G12A, ZSCAN5A, FOXJ2, PDXP, DDHD2, PRAF2, CD2AP, CLCN4, AJUBA
